# NR1D2 knockdown 96h PC3

Organism: Homo sapiens
Source: Enrichr library L1000 Kinase and GPCR Perturbations
Set type: genes differentially expressed after knockdown, knockout, mutation or overexpression of the named gene
Resource: https://clue.io/

Up-regulated or higher (300):
AAK1 ACOX3 ACOXL ACR ADRA1A AGTR2 AIPL1 AKAP5 AKIRIN2-AS1 AP4E1 ARL15 ASB4 ASCL2 ATF5 ATOH1 ATP6V1G2 ATXN3L B3GALT2 B3GALT5 B3GAT1 BEAN1 BMP8A BOK BPESC1 BRS3
BTBD18 C11orf71 C3orf36 CA5A CABP5 CACNA1I CARD14 CATR1 CATSPERB CCDC121 CCDC144A CCDC82 CCIN CDH15 CDKL5 CEACAM3 CFAP68 CFAP74 CHAT CHRNB4 CLCA3P CRHR2 CRYBA1 CTAGE11P CTF1
CYSLTR1 DCTN1 DELEC1 DGUOK DNM2 DOC2A DPYSL4 DST DTNB E2F2 EDA EFCC1 EFNA2 EIPR1 ELOA2 ELP6 EPB41L4A EPB41L4A-DT EXOC7 FAIM2 FAM110D FAM120C FAM204A FAM224A FAM76A
FBXO41 FCGR1A FEZF2 FGF4 FLJ21369 FOXL1 FOXN3-AS2 FRS3 FUT2 FUT6 GAPDH GARNL3 GJC2 GLRA3 GNAO1 GNAT2 GNG13 GP6 GPATCH4 GPR12 GRM7 GUCA2B GUCY2F H2AP H3-4
H3C1 H4C4 H4C8 HCRT HCRTR2 HES2 HIF1AN HNF4G HNRNPA3P1 HPCAL4 HR44 HTR3B HTR7P1 IFNA1 IFNA8 IGH IL17A ING4 IQCH IQSEC1 KCNAB3 KCNH6 KCNMB3 KIAA0408 KIAA0509
KIAA1654 KLHL35 KLHL9 KMT2D KNL1 KRT31 KRT33A KRTAP2-4 KRTAP9-9 LGALS13 LINC00588 LINC02249 LOC100127886 LOC100130354 LOC100131532 LOC100287483 LOC100506162 LOC389906 LOC92249 LRIT1 LRP2BP LRRC75B LRTM1 LTK MAGI1
MAGIX MAP2K5 MAPKAPK5-AS1 MGC13053 MINK1 MOG MORC1 MPPED1 MROH9 MTMR10 MTMR7 MTNR1A MTRF1L MUSK MYCNOS MYT1L NAG18 NEUROD4 NIPAL3 NKIRAS2 NMBR NPC1L1 NPFFR1 NPHP1 NRIP2
OCM2 OR10C1 OR10H2 OR11A1 OR2F2 OR2J2 OR3A1 OR7A17 OR7E87P PAFAH2 PAK5 PAX4 PCDH11Y PCDHGA8 PDC PDE6A PDE6C PDGFB PHF14 PHF8 PLEKHH3 PLLP PLSCR2 PMCHL1 PMS2P4
POLR2A POU6F2 PPEF2 PRMT8 PRO2964 PTH QPCTL R3HDM1 RAG2 RARS2 RAVER2 RCVRN REPS1 RGS12 RHBDL1 ROS1 RPL3 RPS25 RPS3A RPS7 RS1 SCAND1 SIGLEC6 SIRPG SLC16A2
SLC2A4 SLC35F5 SLC68A1 SLC6A20 SLCO1A2 SMAD5-AS1 SMG7-AS1 SMIM2 SNAP91 SNTB2 SNX1 SNX13 SP3P SPATA6L SPICE1 ST8SIA3 STAMBP STMN4 SYCE1L SYCP1 TAPT1 TAS2R13 TAS2R14 TAS2R7 TBR1
TECTA TEX12 TIAL1 TIGD6 TLL1 TMC7 TMEM144 TMEM59L TMEM8B TNNI3K TOP3A TRIM10 TRIP11 TRPC5 TRPC7 TSBP1 TTC9 TTTY2 UBC UCN ULK4 USP29 VAC14 VAMP1 VENTXP1
VHL VIPR2 VPS13C VPS50 VPS53 VWA7 ZBTB3 ZBTB7C ZNF135 ZNF174 ZNF235 ZNF3 ZNF355P ZNF407 ZNF440 ZNF518A ZNF556 ZNF613 ZNF674 ZNF695 ZNF771 ZNF778 ZNF780B ZNF80 ZNF81

Down-regulated or lower (300):
ADAM20, CPAP, LRIG2, PRDM13, SCNN1D, SCAND2P, N4BP2L1, SCN8A, GLRA1, UBXN1, SIGLEC5, PRO2012, ERCC4, NRF1, SLC19A1, KIF20B, SLC25A30, GTPBP1, ZFYVE9, DIPK2B, ENOX2, PRKN, RFC1, ADCYAP1R1, XIAP,
CSNK1G1, HYAL4, GTF3C4, SUPT16H, CDK13, PKLR, OR7C1, GTF2A1, PPARA, SLC39A2, OPRM1, RAX, TCL6, ELL, GDNF, KHK, CRYGC, THAP3, OTUD7B, CD80, MYBPC3, ARSF, ARHGAP28, EFCAB6, GNAI3,
GP5, ANKHD1, MDC1, ZNF236, TFIP11, CCKAR, PSEN2, ALOX12B, HSPD1, GALT, EMC2, CYP2A7P1, NPAP1, TFDP3, IL36R, HLA-DOA, NKRF, SCN5A, HS3ST3B1, IFNW1, OR1F2P, PDX1, RANBP3, PLA2G3, DDX28,
ZNF550, SYT12, TRPC2, MCF2, MTSS2, KRT76, GEMIN7, CRYBB2, CASS4, DIO3, EDRF1, ATP2B3, IRS4, HCRTR1, MINAR1, MMP16, RAB3IL1, NR1I3, SPR, OCLM, CROCCP3, TOMM40, PPP1CC, CEP164, NUP205,
TTC38, TACR1, ZNF221, PLEKHM2, TIMP1, P2RX2, TMEM97, ZKSCAN8, MRTFA, TUBA1B, MSH4, IL12B, SLC22A7, KCNJ5, DYRK1A, PVT1, DNAJC28, RPS9, AKAP8, CADM4, CHRNB3, NAALAD2, KCNAB2, SLC6A11, RFXAP,
USP48, PSMG1, CHRNE, OR2F1, CREB1, LPAL2, ARR3, GTPBP4, GIT2, NKX6-1, ST7L, RPL13A, GVINP1, DPH5, ADAM30, TRGV5, TPT1P8, SPIN2A, ICOSLG, IL22, MDM2, ZNF141, ACTG1, FASLG, OPRD1,
OR7C2, RPL24, CUL3, TEDAR, XKR8, PAX3, PSORS1C2, PRPS1L1, MAFK, KRT9, TUBB7P, MT4, SLC4A5, DENND4A, RIC8B, KIR2DS3, CEP85, IL36RN, ODAD2, RPL18, KPLCE, FGF23, SLC4A7, DSTYK, APAF1,
TRIM48, TEX15, GOLGA8G, ZDHHC17, OR1G1, DUX4L8, NIN, FRMD8, OR2B2, LOC80054, RPL23AP53, CSF1, NEU3, MTNAP1, TCP10L3, EXOC6B, CYP7B1, SPACA1, MTOR, VCPIP1, LOC100131298, CLCNKB, TIMELESS, TMLHE, RNF2,
TNPO3, CDK3, ARMCX4, TXLNG, SLC5A12, PHLPP2, QTMAN, ZNF473, EEF1B2, H2BC15, IGHG1, TFAP4, FAM182B, PUS1, USP36, NHEJ1, ABI2, NR6A1, SLC66A1, LBX1, RSPH6A, TLR8, TNN, PCDHA2, PSORS1C1,
CLCN5, ADGRE3, NYX, TEX13A, COX10, IAPP, EPS15L1, RUNX2, PRKCG, MBTPS2, MIIP, HABP4, KLF17P1, GUCA1B, EFR3B, PRDM5, GH2, FAM66D, LINC00652, CCHCR1, MC2R, LAMA1, TRIM17, TAAR3P, LOC100507009,
TRPC3, NEU2, MAST2, SELPLG, TAS2R9, KLRA1P, OR52A1, PTPRJ, SYT2, TNR, CASC3, ZSCAN12, CRACDL, KCNV2, HIPK3, MUC8, C5AR2, RPS16, SGCD, AP4S1, LIMK1, SP100, ALKBH4, SP4, EPOR,
USP2, ZNF480, GJA8, EVC, RBBP9, HS6ST1, GLE1, HROB, CYP21A2, MYEF2, TCP11L1, FUT7, HEATR1, ZNF133, ZNF639, PGK2, UBTD1, PLA2G2F, KCNC4, ARMC9, TUBGCP2, CEP41, EIF1, SLC23A2, DDX27
